ZNF391
Homo sapiens, CM4AI KOLF21J CRISPRi Gene Perturbation Atlas, Harmonizome

Up-regulated genes (287):
CTRL, MARK3, LAMP3, SPNS2, FMO2, CACNA1I, DNAJC5, WASHC1, ASAH2, SMARCC2, FCGR2A, LMBRD1, CRYAA, DCUN1D2, FOSB, PLEKHG7, CYP2J2, PCDHGA12, LTB, SOX1, CCR3, RTP3, DMTN, GIP, CDH17,
OVCH1, SMIM45, CHRM1, OR2J3, DOCK3, RELL1, TAPBPL, WASF2, C8orf48, CHN1, PCDHGA1, C11orf96, NAT16, TRPV3, HCST, PCDHGB5, IRF8, CLVS2, NEURL1B, C1orf74, MIA, MPL, GLCCI1, TNFSF13, MYL10,
WDR64, GYPB, EGR2, CASP4, STRBP, ZBTB16, RAB27B, SLC38A8, TUBB1, GLIPR1L2, INPP5J, TPK1, CYP2C8, CAPN5, WNT4, ARID1B, TRIM60, FARSB, ANGPTL6, TICAM1, MRGPRX3, ZNF492, CTXN3, PIGZ, MSS51,
ADAMTSL5, STRN, FRMD7, CD2AP, BTF3, TNFSF10, CBLN1, LUZP1, ZC3H12D, CNGB3, CIBAR2, MSRA, HEMGN, ORC6, SPAG4, FCER1G, LIN7A, C6orf58, SMIM9, PCDHGA7, ACTL10, XRCC1, LPXN, NUDT4, RSPO1,
NRIP3, CIITA, KRTAP5-9, GOLGA7B, SGO2, TPPP2, APLN, RLN3, NECTIN1, ITK, COX8C, CALCA, GRAPL, COL11A2, G6PD, KLHL41, PRPF40B, TMEM217, LSAMP, THBD, ZNF75D, SFTA2, KCNE4, FAM240B, MAG,
DIRAS2, MYO16, SLC22A14, CMTM1, DDX43, KLRK1, ITGAM, DSG3, ARL5B, SSMEM1, TBX22, HERPUD1, SLC10A1, SPARCL1, TNFSF4, AGTR1, MYOM3, GTPBP6, CD96, TF, OR2A12, PAX6, MAMLD1, IL2RG, BIN1,
SPAG6, MYPN, SPATS2L, MYH13, SRPK2, SESN3, RGS4, IGLON5, TBC1D21, CSGALNACT1, C1GALT1C1L, C22orf31, GPR12, EIF2S2, PCDHB14, SIGLEC7, VKORC1L1, SMIM43, LBHD1, MTX3, GZMM, SMIM35, GOLGA6L4, CDKN2B, PLXNA2,
PCDH18, TEX35, VTI1A, LGALS2, AOC3, SSTR1, TAT, SERPINA10, ACKR2, SEC63, MUC13, CLCA1, OR2A42, CNTF, SLC44A2, TIGD3, KLF1, FIMP1, ALOX15B, NPIPA8, SULT1C2, PTH1R, ATOH8, ACOT7, SPINK9,
KCNT1, PITX2, DNAAF8, CATSPERH, PTGIR, TRPV5, R3HDML, SLC6A13, PIP4P2, GIPC3, FBXO27, CFAP97D2, PLG, EYA3, NPPA, BCOR, BBS5, CEBPE, SSRP1, ZNF74, FABP4, OOSP4B, KPNA6, FIBIN, SLC35E3,
STYXL1, NCF1, ASCL1, TPTE, GOLGA6C, C2orf80, BPHL, LY6G6C, CFAP45, PRDM7, SCN3A, GPR20, RIMBP2, GALNT10, SPACA3, CFAP206, POLR3A, CD1D, ADGB, LIMS3, SACK1B, PCDHGB2, SCRT2, DSG4, SHC1,
CTXN2, DENND6A, MMP20, KCNQ4, ANKRD18B, SETSIP, PGAM2, COX7B2, TRMT2A, GCNT4, APOBEC3A, P2RX2, CATSPERZ, DPP4, TMEM236, DYNLRB2, DGKH, UBXN11, MYOT, TEKTL1, KNG1, BRINP3, FOXE3, TTC3, LILRB3,
FGD2, GZF1, SPDYE6, THEM5, RIIAD1, SSTR5, TRPC7, KMT5C, UNC13C, ITGAL, BAAT, GPR85
